Cell-essential genes in LN-308
Homo sapiens, BioGRID ORCS

To identify gene hits at an FDR < 0.05, ORCS estimated FDRs for the CERES Avana dataset using customized gold-standard positive and negative sets of genes. The custom positive set included genes essential in at least 90% of cell lines in both the CERES Avana dataset (PMID:29083409) and the 10 lines included in Bertomeu et al. (PMID:29038160). The custom negative set included genes essential in zero cell lines from one of the two datasets and in <=10% of the other dataset.

Cells: LN-308 (Glioblastoma Cell Line)
Setup: Timecourse, 21 Days
Phenotype: cell proliferation
Library: Avana (CRISPRn, knockout, Cas9)
Format: Pool, negative selection
Genes scored: 17670
Analysis: CERES
Hit criterion: Score.2 (FDR) < 0.05
Study: Meyers RM (2017), PMID 29083409

Hits (1936):
PSMD7, PSMB3, PSMA6, POLR2L, SNRPD1, SNRNP200, RPL18, ALDOA, RAN, RACK1, PSMB5, SARS1, PSMA3, POLR3A, WEE1, PPWD1, GINS2, RPS29, SNRPB, SNRPE, SMU1, UTP4, RPS20, PHF5A, FARSB,
CDC45, XAB2, RPL23, EIF2S1, PSMD14, ATP6V1B2, POLR1C, ATP6V0C, ATP6V1F, PSMA1, DHX37, SS18L2, LUC7L3, RPL12, BUB3, RRM2, PRPF19, EEF2, DBR1, ANKLE2, KPNB1, AIRIM, POLR2D, RPS11, MAK16,
CCT3, DONSON, ESPL1, WDR82, RPL9, CHAF1B, LSM2, RUVBL1, SRSF3, FAU, YARS1, NUDT21, RPL10A, VPS25, AARS1, SRSF2, RNPC3, HSPA9, PAFAH1B1, RPS13, PDRG1, RPL4, PRPF8, DDX55, CLNS1A,
SOD1, PSMA2, NARS1, TIMM10, XPO1, PRIM1, SRBD1, DDX56, TRMT112, CDK1, TOP2A, CRCP, TXNL4A, ETF1, CHEK1, MASTL, DTL, TRAPPC3, DDX49, TXN, NIP7, RPL8, SF3A1, POLR2B, RBM22,
POLR3H, LYRM4, MTOR, SDE2, DTYMK, VCP, COPB2, PRELID1, CIAO3, DDB1, NCBP2, PUF60, SNRPF, MMS22L, TARS1, KIF11, POLR3B, MTBP, SNRPD2, DPAGT1, YRDC, ZNHIT2, TIMELESS, PSMG4, SF3A2,
RPS6, CDC123, RPS16, POLD3, RRM1, POLR2E, PELP1, TRAPPC1, TRNT1, HNRNPK, CWC22, NEDD8, RPL32, SNRPA1, RPL7, BUB1B, RPL37, RNGTT, SF3B5, ANAPC11, RPS9, UTP15, SNAPC1, CDC16, GPN1,
PWP2, INTS6, RPL27, COPG1, CDK7, ATP6V0B, GINS1, ERH, RABGGTB, SMC2, FBL, NUP133, MTREX, URB1, RPL14, INTS9, MED30, POLE2, PRKRA, KARS1, ELOB, MCM7, ATP1A1, PPP1R12A, BUD31,
USP36, SF3B3, AURKB, NEDD1, ALG11, CARS1, COPA, WDR55, MYC, CENPK, PRPF38B, TBC1D3C, PLK1, PSMA7, LONP1, RPS15A, POLR2I, DNAJC17, PSMA5, WDR74, RPL5, EIF1AD, CTCF, PFDN2, WDR18,
NCAPG, CCT4, CDC23, RPL24, RPS17, METTL16, PPP2R1A, SRSF7, ATP6V1A, EIF3G, H3C15, RPP21, ATP2A2, SNU13, RBM25, RSL24D1, HAUS1, CLP1, ARL2, DYNC1H1, UBTF, ISCU, NELFB, NCBP1, GUK1,
DUT, BIRC5, SBDS, IMP3, ATP6V1G1, NUF2, CDAN1, U2AF1, CRNKL1, RPLP2, LRR1, DSN1, NSF, ZMAT2, WDR77, NCAPD3, CPSF1, PDCD2, EIF5, EIF3A, SEC13, CIAO1, TONSL, CDC27, PSMA4,
ARIH1, WDR43, PRPF38A, UBE2M, DHX8, SNW1, IARS1, U2AF2, SBNO1, ZPR1, WBP11, SPOUT1, PRC1, RFC2, RPA1, SNRNP27, XRCC6, CPSF4, RPS27A, RABGGTA, POLR3K, TAF6, DHX15, OSGEP, INTS3,
TUT1, EIF2B2, ACTL6A, RUVBL2, ARMC7, BRF2, RPA3, CNOT3, RPLP0, PAK1IP1, SPC24, RRP12, CHMP6, NOP2, CAPZB, SYS1, NPLOC4, LETM1, TUBGCP2, NRDE2, UBL5, MVK, SLC39A7, ORC6, CDCA8,
HEATR1, RPL11, PSMD1, SSRP1, COPZ1, CSE1L, NFS1, WDR75, SF3B4, HAUS5, RPA2, TUBB, GTF3A, IMP4, DNAJC9, RFC3, WDR5, POLR1A, NACA, RCC1, ECD, EIF3E, NUS1, TRAPPC4, PSMB4,
MED11, PSMC3, DDX10, RSL1D1, PSMD6, SNAPC5, THAP1, RBM39, POLR2A, COPB1, ISY1, NUP93, SF3B1, EIF3I, CKAP5, TUBG1, POLE, C3orf38, BYSL, TOP3A, DDX54, RPL31, GTF2A2, POLR2J, GAPDH,
RPN1, EIF3CL, GPN2, SF1, PSMD3, SAE1, USP5, TRRAP, TTC27, INTS11, POLR3F, TCP1, BUD23, PHB2, ANAPC2, NUP85, KIF18A, CDC7, POP5, RAD21, RPP40, LSM8, SRP54, POLD1, GEMIN5,
PRMT5, ARCN1, HSPE1, TBCB, UTP20, RPS3, RPS24, EFTUD2, PPP4C, HDAC3, DCTN5, GTPBP4, PRMT1, MCM2, NOL10, RPAIN, RACGAP1, NOP10, POLR2C, SNRNP25, MDN1, LSM7, PSMC5, TAF1C, GTF3C6,
CENPN, RPS19, GEMIN6, PSMB6, NAA50, EIF2B1, NOP58, GPS1, TBC1D3H, EXOSC6, SFPQ, NHLRC2, TOMM22, MCM6, SSU72, PCNA, NMD3, FNTB, RRN3, ADSL, NDC80, RPS8, POLR2G, PDCD11, DHDDS,
SNAPC3, ELP5, NUTF2, FOXD4, RAE1, NOC3L, DNAJC11, RAB6A, EIF3B, PRPF31, PSMB7, NCAPH2, ZCRB1, ABCE1, PMPCB, ROMO1, SRSF1, NOP56, CDC5L, POLR1B, ECT2, XRN2, MCM4, PFDN6, AFG2B,
TTI1, SRP14, TINF2, CHMP2A, EIF4A3, UBA2, SYMPK, CCT2, RPTOR, SEC61A1, NOC4L, PSMC6, GTF2B, ALG2, FCF1, SNRNP35, TUBGCP4, TAMM41, PABPN1, RFC5, RPL27A, TANGO6, MIS18A, PHB1, MMS19,
PPP1R2, HNRNPH1, INCENP, LSM5, NVL, DDX41, DHPS, HINFP, MARS2, TSR1, UBE2I, TBL3, HNRNPM, PMPCA, BANF1, VARS1, CFAP298, THOC7, RPL35, EXOSC8, RPL19, MAT2A, WDR12, CCNA2, CDT1,
COPS6, EIF3H, RPL17, NOL9, CHD4, PSMD11, SF3B2, GARS1, DHX33, RPS25, EP400, SON, TIMM44, NDOR1, SNRPG, PAM16, BRF1, RPL3, VHL, HAUS6, ZBTB11, COPS5, WNK1, RPL26, IARS2,
GPN3, TAF7, GGPS1, SAP30BP, HNRNPC, PABPC1, CDK9, CDC6, LSM6, PPIE, RPS28, ANAPC1, SNRNP70, LTO1, RBM14, GINS4, CLTC, DYNC1I2, RPL38, KIF23, RAD54L2, CDC20, EXOSC4, MRPS21, YJU2,
VMA22, ANAPC4, HSPD1, EIF4A1, INTS7, BMS1, ALG14, PRPF6, CCND1, PPAN, SNRPD3, PCBP1, GSPT1, TMA16, PES1, RANGAP1, EXOSC2, CENATAC, NOP16, PMF1, EIF2B4, PSMB2, SAP18, SRSF11, DAD1,
GRPEL1, NOP14, ESS2, SF3A3, TARDBP, EPRS1, SNRPC, RBM8A, TPX2, SUPT6H, RFT1, PPP1R10, SLC7A6OS, MAD2L1, RPAP1, CDC42, DDX51, SHQ1, GBF1, HARS1, SACM1L, PSMD13, RBM28, NLE1, WARS1,
TICRR, METTL3, NIFK, WDR7, RBBP6, AQR, COPE, TAF5, TRIAP1, WDR3, TRAPPC11, KIN, NUP205, SYF2, POLR3D, PCYT1A, SMC3, GINS3, CSNK2B, EIF2B3, PCF11, GRB2, VIRMA, SUPT5H, CPSF2,
GOSR2, SNUPN, SRP72, RBM19, PPIL4, TIMM13, UBIAD1, RRS1, HSPA5, CDCA5, RPL7A, TTK, IPO11, RPS23, TFIP11, NRBP1, H2BC11, POLR2K, ELP6, UBR4, DHFR, EMC3, AURKA, ATR, COPS8,
RPAP2, TBCC, CCNH, CENPW, EIF3D, TSG101, RPP30, EIF3M, MRPL12, TBCD, FARSA, PRPF40A, METTL14, FBXO5, RPL13, PSMD12, RPL23A, YARS2, SLU7, MCM5, HMGCS1, RMP64, DPH3, PRELID3B, PSMD2,
MRTO4, SART3, RNMT, DARS1, ALG1, RPS7, EXOSC3, PAXBP1, DCTN6, MFAP1, CUL1, SMG5, TNPO3, CHAF1A, CCNK, DDX24, SNAPC2, PGS1, CDC73, NOB1, SMG1, GTF2H4, DDX47, RBBP5, NSMCE3,
RPL18A, CTR9, NAA15, NCAPD2, DDX18, POLR2H, TMEM258, INTS5, RBM48, COPS3, AFG3L2, OTOP1, QARS1, HNRNPU, ZMAT5, NFYC, HYOU1, CIAO2B, CCT8, DCTN2, PTPMT1, TOP1, NAPA, RPS3A, NDUFAB1,
DNM2, CHMP7, TUBGCP3, KRR1, RPF2, NSMCE1, STRAP, CHERP, MVD, PCID2, RPS14, EIF4G1, NUP98, TUBGCP5, RPS5, ILF3, EXOSC5, SMARCB1, RPS18, INTS4, RPS12, PSMC2, URB2, IK, EEF1G,
CCT5, TTI2, ELAC2, SMN2, NAE1, TYMS, EIF5A, SUPV3L1, TMX2, TPR, MIS18BP1, PPA1, POLA2, SMC4, ACIN1, CINP, GTF2E1, IPO7, VRK1, SUPT16H, CCDC174, CHCHD4, IGHMBP2, ELP1, THOC3,
KAT8, HYPK, PRPF4, AK6, UBA3, RPL30, RPL36, DMAP1, RNPS1, TOPBP1, GTF2A1, UTP3, AP2M1, CHORDC1, TMED2, NOP9, POLR2F, ZNF830, ZC3H18, KCMF1, ATP6V1C1, THG1L, TBCA, CUL2, NCAPG2,
MED8, DDOST, RPL15, HMGCR, CCDC86, SMNDC1, NXF1, AHCY, PSMG3, ELP3, PLRG1, CSTF1, NRF1, MED22, ILF2, NUP214, ATP6V1E1, MRPL53, UFD1, STX5, BDP1, RPL37A, DDX23, UPF2, PFN1,
CSNK1A1, SRP9, KTI12, USPL1, VMA12, WDR70, PCBP2, POLR1E, TIMM23, LARS1, GTF3C4, CIAPIN1, MAD2L2, SPC25, BRIX1, DDX42, TERF2, TXNL4B, ZNHIT3, NFYB, INTS1, RPLP1, PKM, EEF1A1, KANSL3,
YJU2B, NUCLEOLIN, COPS4, BANP, SPCS2, NAT10, RIC1, EXOSC7, ABCF1, TRAPPC8, MRPL18, EIF3F, PRPF3, GNB1L, MARS1, RIOK1, NUP43, CTDP1, URI1, CCT6A, LSM3, GMPS, MED6, MED7, CNIH4,
CEP131, NOL6, NUP62, MPHOSPH10, SFSWAP, ADAR, PNN, PKMYT1, CHMP4B, ATP6V1H, MRPL38, NSA2, NUDT4, SETD1A, SCFD1, DIS3, MED4, RCL1, ZNF207, NUDC, SART1, RTCB, PSMC1, UBA52, VPS13D,
PSMD4, RPS15, CHMP5, CPSF3, SMARCE1, PREB, TSEN54, AHCTF1, SGO1, WDR73, EMC7, RUMY2, LTV1, GET1, IPO13, TSEN2, MED18, POP1, SKIC8, GRWD1, MRPL21, BRAT1, CACTIN, TIPIN, ACTB,
CMPK1, MRPL57, HJURP, MRPL33, ACTR6, KAT5, RPE, PPP1R8, NUP160, LSM11, MED17, KRI1, SRRM1, RMI1, HNRNPL, SRSF10, SEM1, GTF3C5, ARHGAP9, NUP88, TMED7, PPIL1, LSM4, TTC1, CCDC59,
CEP192, RIOK2, SUMO2, MRPL43, GNL2, JAZF1, MRPS23, DNAJA3, GTF2E2, PGD, YKT6, CENPT, SDAD1, ZNF687, DNAJC13, ZSCAN20, RPP14, ACTR10, CHCHD1, EXOSC10, PPP2CA, PRDM10, POLR3E, MIS12, TLN1,
EWSR1, OIP5, NUBP1, ARGLU1, UPF1, MRPL35, PSMB1, SNAPC4, VPS28, RRP7A, EXOSC9, NELFA, POLR3C, PWP1, KCTD10, NUBP2, HAUS3, SDHD, SMG6, SEC16A, POLR1H, LSG1, SF3B6, PAF1, ZNHIT6,
PPIL2, MRPS16, SRFBP1, TOMM40, HAUS4, DHX35, DR1, POLR1F, SENP6, TP53RK, EARS2, TAF1B, TEX10, GET3, SMC5, ZBTB35, ZC3H8, MRPL4, GFER, ST20-MTHFS, VARS2, NHP2, CDIPT, EIF6, MRPL10,
TPRKB, MCM3, COG3, DRAP1, MRPL14, E4F1, PPP1R7, RBMXL1, MRPS18B, SASS6, SMC6, VPS41, BORA, TSPYL5, NUP107, CMTR1, ERCC2, PPARGC1B, GET4, INTS8, PPRC1, WDR46, ZNF574, GTF3C1, UTP18,
SEC61G, SNRNP40, GLI1, PYROXD1, SURF6, UBAP1, GTF2H2C, SOD2, TOMM20, OPA1, DNAAF10, XRCC5, CDC37, RNF20, TFB2M, SRP19, GTF3C2, NOL11, IFITM2, LTBP3, ELL, UTP23, POLD2, MYBBP1A, SRP68,
NCAPH, NBPF3, HARS2, MAGOH, EBNA1BP2, RRP1, CTU2, H2AC13, RAD9A, PLA2G10, H2AC20, PLK4, ANAPC5, MRPL39, MCL1, PTCD3, ESF1, MCM3AP, CCT7, MRPS5, GTF2F2, RAD51, ATP6V1D, EIF4G2, ZNG1B,
NAA25, THAP12, PPP1CB, VMP1, UQCRC2, RARS1, TARS2, ATP5MF, SLC35B1, WTAP, MRPL49, TFAM, PTDSS1, RPN2, PNO1, MNAT1, GLE1, AASDHPPT, PDCD7, TICAM2, U2SURP, DCTN3, ANAPC13, CDC42SE1, TAF1D,
CEBPZ, GNL3, RGPD6, CWF19L2, TRAIP, NPAT, URM1, RRP15, ORC1, EEF1B2, ATP5F1E, PNPT1, ACTR2, TGS1, RNF4, MFN2, SPRTN, TPT1, TIMM9, CCAR1, PSMC4, TAF1A, UTP25, TRMT5, FDXR,
MTPAP, CENPH, EPN3, VPS51, RPS2, PTPN23, PDAP1, MEPCE, FAM86B1, DOHH, ATP5PO, HSPA8, EIF4E, NSL1, IFITM3, NUP58, RARS2, ANKRD20A2P, ACTR8, KLC2, MRPS35, RBM42, ATRIP, C19orf53, FMC1-LUC7L2,
SKP1, ZWINT, PGAM1, CTDNEP1, NOPCHAP1, RPL6, DHX38, UBE2L3, BAP1, PPP1R11, TPI1, SPCS3, COPS2, LSM10, MRPL16, SNIP1, SEH1L, NOLC1, FBXW11, PFDN1, KRABD5, SNF8, ZBTB7A, THOC1, CHMP3,
PI4KA, TTF2, H2AC12, TACC3, ZNF559, DIMT1, PRRC2A, CRLS1, SPDL1, AFG2A, THOC5, TRAPPC5, EIF2B5, WDHD1, TSFM, NAA20, CUL3, TAF2, MRPS9, CENPA, AKIRIN2, RPL34, NUP153, CCNB1, BOP1,
MRPS25, FXN, TAF10, CTNNBL1, DDX59, CDK11A, UQCRH, BUD13, DYNLRB1, EHD1, RAD17, MED26, EMC1, KDSR, EFL1, KDM8, HSCB, POLRMT, INHBC, EIF3L, MRPS14, DHX9, MRPL41, NUMA1, CDK4,
VPS18, NOL7, RBBP4, RPSA, CSTF3, VPS33A, ISG20L2, MRPS7, CGN, NOL12, MRPS22, NUP155, MRPL27, ATP5F1B, GOLGA6A, MRPS11, POP7, PPIAL4D, CYCS, ARID1A, REV3L, NDUFS5, DDX20, NAA35, ELP2,
ATF4, YAE1, TFRC, POGZ, RNF40, PSMG2, MRPS26, FAM25G, NOP53, SCAP, MRPL15, SPRR2G, ARFRP1, GJA3, H2AC4, MRPS24, TIMM29, XRN1, CWC27, RTRAF, MRPL28, RBM17, MRPL55, DDX21, BARD1,
CALCB, FTSJ3, NUP54, PELO, NSRP1, FIP1L1, RINT1, OR5K2, UBXN4, TRIT1, NELFCD, TUBA1C, CFDP1, NKAPD1, GTF2H1, NAF1, KNL1, MRPS34, RPF1, OSTC, TMEM184A, FARS2, TPP2, ATP5ME, AAMP,
ZFP69B, TTC4, ALG1L1P, PSMG1, MOCS3, ISCA2, PRKAR1A, LRPPRC, SLC7A8, HMGN2, WDR4, EIF4B, BUB1, UQCRFS1, IFT70A, SRCAP, TELO2, MRPL9, SAMM50, DDX5, H2BC4, EIF2S2, ING3, MED28, TCOF1,
H2BC14, NOL8, CHLSN, LENG8, NOTCH2NLA, DAP3, RPS19BP1, RTF2, COX7C, MRPL48, MRPL22, GEMIN4, USP39, MRPS12, RPL7L1, PTPN11, EIF1, UBE2D3, ZNF442, AP2S1, ZNF492, KANSL1, SNRNP48, MRPS6, ATP5F1D,
OXA1L, SRPRB, SIN3A, YY1, DUSP28, GOLPH3L, RBBP8, LEMD2, METAP2, RPL17-C18orf32, OR4F4, C9orf78, IMPDH2, RPS27, ITGAV, GTF3C3, NPB, DDX52, COX17, TSPAN31, HAUS8, ALYREF, HSPE1-MOB4, DDX11, WDR33,
TUBA1A, RCC1L, ANAPC10, CNEP1R1, MRPL36, MRPL45, POLG2, OR7A10, RTF1, PNISR, MRPL13, YTHDC1, UQCRC1, MPRIP, MRGBP, UBC, GPATCH1, RPAP3, DNLZ, INTS2, ERCC3, GTF2H3, MRPL20, YEATS4, ANLN,
PSD4, PPY, CFD, GEMIN7, NDUFB6, MRPL54, ATIC, MTERF4, INO80, SYT1, DHX16, ADAT2, ANXA9, EEF2KMT, DCTN4, DDX46, USP8, EXOSC1, PAICS, RBAK-RBAKDN, CALCA, GAR1, YEATS2, PTCD1, MIMS1,
CPSF6, PRAMEF17, NSMCE4A, MRPL2, UBA5, ZNF382, PPA2, OSBP, COG2, MYH9, CDC26, UFM1, TFB1M, RAC1, DNTTIP2, MSTO1, EXOC3, H4C15, NSMCE2, AARS2, NUCB1, STON1-GTF2A1L, RANBP2, AGAP6, AATF,
LCE1C, RPS21, AQP7, ICE1, TIMCC, C1QBP, APC, MRPL17, NPM1, ANKRD11, CENPC, MRPL50, INTS14, TUBGCP6, METTL17, KMT2D, H2AC18, GFM1, LARS2, ATP5F1A, MRPS27, FERMT2, H2BC6, MRPL32, PIP5K1A,
PRDM15, BRD4, GALP, H2BC13, TRMT6, MRM2, HECTD1, TSEN34, ABT1, CSDE1, CLSPN, UTP6, ABCG1, UBE2N, BCL9, MCMBP, PHAX, COASY, SLC25A26, SLF1, PPAN-P2RY11, SUDS3, RPL36AL, PPAT, MYO1H,
CNOT2, UBR5, COQ4, HNRNPR, BTF3, RFC4, STX18, KLHL11, RPL41, GPI, TBCE, DDX27, SLC39A5, UTP11, HOXB13, WDR25, SARS2, METTL1, GMPPB, SMARCA5, RAD51C, RNF14, HAMP, CEP85, GLRX5,
GOLGA8K, TAF8, MED20, TEPSIN, TMED10, DDX28, ATP5F1C, OR1J1, MRPL51, SNAPIN, YPEL5, RRP9, MED21, NDC1, MRPS31, DTX3, MAP1LC3B, SETD2, KRTAP5-7, C19orf25, EMC4, CMIP, BCAS2, OR2T3, PPM1E,
GTF2H2, POT1, DDIT3, CWC25, INS, TRAPPC2L, SLC25A10, MRPL34, POTEG, OR4K1, FAF2, WDR83, SELENBP1, THAP11, TUBB8, SSB, MRPS10, SLC7A5, OR7A17, DIDO1, CDC40, CAND1, ZNF407, MRPL37, NFRKB,
ZNG1C, ETFB, CHMP1A, TBL1XR1, TNNT2, EIF5B, SGPP1, WDR1, WRN, OR7D4, ZNF236, TWNK, CENPP, FCGR1BP, H2BC18, ZNF317, CAMLG, CYFIP1, YME1L1, CXCL14, MCAT, OR2M3, RPUSD4, PDE4DIP, SDC1,
MRPL40, GCN1, NGDN, FNTA, UFL1, SAP130, NOM1, PRORP, CENPE, MEN1, RGP1, PIK3C3, WHAMM, MZT1, STRN, GJA5, KIFC2, WAC, YBX1, TEAD1, PDCD5, RSRC2, INTS13, FPGS, MRPL44,
TBP, RASGRP2, MRPS28, ELAVL1, MCRS1, DHX36, MRPL46, NSUN4, GABPB2, ENO1, ZNF254, ZFP90, PPIAL4G, GRSF1, NMNAT1, TIPE2, HJV, COX15, ARF4, POLR1G, CASC3, THOC6, PPP1R15B, SRRT, EDC4,
KPNA6, COX5B, HGS, NOC2L, ELOC, PSMD8, SKA3, ZBTB17, MTG2, TMEM82, INHBE, SPATA31A6, GABPB1, BNIP1, POP4, ZMYND8, PC, PRKRIP1, MYADM, CNOT1, SPRR2F, HOXC10, KRTAP4-2, MRPL19, BCCIP,
EXOC4, ATP5PB, NELFE, TRPV3, PYGM, SLC25A28, ZNF676, KIF5A, FAM32A, LDAH, RGPD4, GPHRA, COG1, BRCA1, DMRTA2, LCE2A, CADM4, LSP1, GSTT2B, NOS1AP, SEC63, ECM1, ZC3H13, MRPL3, EDAR,
H2AX, OR8D1, C2CD4D, CDC25B, ADSS2, DDX6, MRPL24, MMACHC, ANKRD49, MYBL2, NDUFA2, CACNB3, TSLIG1, ZCCHC9, ABHD17A, NDUFAF8, SSBP1, NUP35, NFKBIE, ORC5, MRPS2, PFAS, MED27, SKP2, RRP36,
VPS37A, SRF, SERF2, NCKAP1, OR1D2, XRCC3, NOA1, NBEAL1, MINDY1, ARRB1, EXOC1, CHTF8, SPTLC1, NDUFA6, TKT, AGAP5, TXNRD1, RHOQ, 729574, NDUFAF3, CAP1, NFATC2IP, ZNF133, TRMT10C, FNBP4,
MRPS30, FBLIM1, PRODH, RFFL, SUPT4H1, SLC25A3, ARGFX, LCE1E, MBTPS1, LINC02875, ACTR1A, MARCHF9, H3-3A, DOLK, IGF2BP2, MKNK1, ORC3, PLEKHG3, HIRA, TGFBR1, NUMBL, DHFR2, CHTOP, PFDN5, FEN1,
ANAPC15, KIF14, AURKAIP1, COG4, RAD52, CEP43, DDX19B, SEC62, EGLN1, MED10, ZNG1E, LCE3C, DLG1, INTS15, MAP4K2, ENSA, FGF3, MICOS10, DICER1, STAMBP, INPP4A, ATP6V0D1, ZNF468, TM7SF2, TRUB2,
PPP1CA, MST1, LRRC37A3, DDX1, TCERG1, LIN52, CIART, SPDYE1, SERBP1, SUGT1, KCNC3, KCNA10, SDHB, H3C13, QRSL1, KEAP1, GOLGA6L6, DENR, CDK13, FGF19, CCDC43, CDS2, PPP6C, CNOT9, TIMM22,
GON4L, ZNF273, SDHC, KIF2C, AVIL, H2AC14, PDE12, CBX1, BCS1L, SDHAF2, PSMD9, MTRNR2L1, RIIAD1, IDI2, UNC50, UROD, DAZAP1, MED9, MYCBP, CHRNG, FAM133B, TAF4, PTTG1, PPP1R15A, BTBD9,
VPS16, CYC1, UBE4B, DDRGK1, WWTR1, HMGB1, FGF10, NDUFB4, SRPRA, C1QTNF4, LENG1, LCE2C, LCE1B, MPHOSPH6, LTB4R2, TRPM7, COQ2, POTEH, DPH6, RBSN, CEP152, RAB11A, KRT10, NDUFB8, NDUFS1,
YPEL1, LCN10, ARPC4, IPO9, ACP6, DNAJC8, COQ7, TGFB1I1, RPIA, ARID3A, MRPL47, OGDH, ZNF658, ZNF692, MRM3, WSCD2, ZNF284, CUL7, C1D, DCTN1, PLEKHN1, NBPF15, NPIPA1, JUNB, XPOT,
DHRS7B, NBPF11, RPL13A, SLC39A10, DOLPP1, AGAP2, CHGA, GARIN5A, FKBP3, CCDC12, SNRPB2
